# GSE179880_1_v_5_e2f4_mouse

Organism: Mus musculus (genes given as human orthologs)
Source: Harmonizome dataset RummaGEO Gene Perturbation Signatures
Set type: gene perturbation
Association: gene-gene perturbation associations by differential expression of genes across RNA-seq samples from NCBI GEO
Measurement: gene expression by RNA-seq

p1 mice fibroblasts mrna strain c57bl/6 / skin fibroblast untreated vs e2f4 sh1 mrna strain c57bl/6 / skin fibroblast knockdown shrna (RummaGEO, )

Increased expression (677):
PLXDC2, KMT5C, ZC2HC1A, EYA4, MTFR1L, TRIM7, PDE10A, NDRG4, SARAF, PHLDB2, HOXC5, VCAM1, FBXL6, SGMS1, PIGK, THBD, PLEKHH2, ARHGEF17, ADGRL2, SRR, COPZ2, COPG1, RND3, PEAR1, GALNT16,
COG6, OLFML2B, CRLF1, NRP1, HOXB3, SIDT2, IGFBP4, ATXN1, NFATC4, CALU, CPQ, MAGEE1, ATP8B2, LRP1, LDB3, PXMP4, CPT2, TCEAL1, CISH, NDUFAF3, WLS, SCPEP1, PLEKHO2, ECRG4, PMP22,
SS18L1, RCCD1, STMND1, COG7, KDM6B, LAPTM4A, EPDR1, MTMR11, UBE2H, FAM114A1, CHCHD7, CDC42EP2, POFUT1, COL5A1, EIF4B, FN1, GALNT11, SIL1, SSC5D, SLC9A8, TMEM175, MMP11, GDI1, MYCL, ANKRD13D,
RFLNB, PCDH9, LMTK3, SGCE, COL10A1, ADAMTS1, OCRL, GXYLT2, CCPG1, UBE2R2, SFRP1, SLC35A2, FKBP9, PDE1C, ARHGEF18, SELENOF, JCHAIN, IQSEC2, QSOX1, SAMD14, SYAP1, MPP2, WBP1, TMEM127, LTBP4,
CHMP3, MSX1, GLIS1, PSD3, MEAK7, GSTZ1, CSNK1E, PLAC8L1, RNF138, ADAM19, ODR4, LXN, CD8B, PALLD, PRPF40B, DCAF5, RHOJ, ADAMTS10, LMAN2L, NBEA, SMIM14, MPP1, CLIP3, GPR15LG, PCMTD2,
RTL1, IKZF2, ASAH2, PYGO1, IFT52, COL12A1, H3C13, PDZRN3, PLOD2, FRK, TRPM4, WSB1, FRMD6, MAPK9, VIP, CHFR, PDE3B, PKD1, TMEFF2, RECK, CRY2, CTH, GAS2, GALNT18, BTBD19,
LRP5, PLSCR3, SCAP, DOP1B, TIA1, PTN, ZFHX3, YIF1A, FNTA, KCTD15, ITGA11, SATB1, DZIP1, OGDHL, ZFHX4, RHBDD1, ALDH18A1, JADE1, UBE2U, OAT, DHX57, CACNB2, PCDHB15, GAREM1, TMEM70,
HOXB8, ALDH4A1, MYO1E, BEGAIN, SORCS2, SELENON, P3H4, MEGF8, RNASE4, RAB2B, MBTPS1, ANK3, PCK2, UCKL1, CACNA1G, SLC66A3, AKAP8L, TMEM260, CPPED1, PHKB, SIK1, ITGA1, NDFIP1, SLC8A1, BBS2,
SOX4, ERC2, RBMS2, TRIM11, VEGFD, MAST4, POFUT2, HOXA13, ETV5, PEX13, WASF3, CEMIP, RNF166, ACAN, CELF5, TRPM5, PLPPR2, ID3, RAB3C, TNFRSF11A, SPATA32, ERLIN2, SPRY2, TMEM59, BGN,
GPC2, FAS, TUBB3, POLI, DYNC1LI2, NR4A2, PODN, GAL3ST4, MRTFA, TMEM129, COL4A5, VOPP1, LZTR1, ATG13, NBDY, GOLM2, DVL3, SLIT3, EPHA4, EFEMP2, SH3PXD2A, AOX1, TRIM71, DGLUCY, PID1,
ADGRL1, GULP1, ZER1, TFPI, BKGD, CHID1, FAF2, CDKN2B, NR4A1, IGFBP7, NXN, LDHB, AFAP1, JAM3, ABHD4, BTBD2, B4GALNT1, TXNIP, NEDD9, RBFOX2, NPR3, ETFRF1, FKBP7, CYB561A3, C1QTNF3,
LIMA1, NISCH, TIMP3, IGF2BP3, LGR5, RPS27A, AHR, DYSF, PCSK1, DOCK6, IGF2R, FMOD, PRR7, TVP23B, IL20RA, CASTOR1, TCFL5, GLT8D1, CD248, SPRED3, BACE1, CTSF, C5orf15, FCSK, OAF,
TSLIG2, DECR1, PRAF2, VPS39, TOP3B, PTTG1IP, ATL1, ZFAND3, SLC9D1, GALNT17, FBXO25, PLD1, ARHGAP1, STOML1, SELENOM, ARHGAP29, KALRN, ATXN7L3B, MCRIP1, RCN2, LONP2, NMNAT2, OSBPL5, HSPA2, CXXC5,
C1QTNF4, DNAL1, CBARP, MAP3K12, POSTN, DBP, TSC22D1, BARX1, KCTD18, TCEA3, COPG2, PDE7B, FEZ1, ERCC5, IGSF9B, RASSF6, FBXL7, FGFRL1, LTBP3, DDR1, KCNJ8, ANXA6, ALDH6A1, ITM2C, ABI3BP,
JKAMP, PTPRS, PLXNA3, FOXF1, TCTA, NR2F6, CD80, CTHRC1, PRICKLE1, KAT6B, ST3GAL3, MTCL1, STMP1, PHYHD1, TNMD, TNFSF15, MAGED1, VSTM5, SMIM1, TP53INP1, CD81, SCX, ATF5, ANO10, ADRA1D,
PDE8B, LURAP1L, ADAM15, RBMS3, UROS, OGA, APP, HOXC8, IRX3, NDUFA11, ZNF219, KANK1, CNN1, PKIA, PRKAB2, CTNND1, TBC1D2, EPHA3, CAVIN2, NUBPL, PSKH1, FST, NR4A3, PCNP, PLEKHA2,
TP53BP1, PSRC1, KAZALD1, RNF123, NIPA1, KCTD1, PDCD4, TMSB4X, GPX8, PCDH11X, SCAMP5, GPR107, ADAMTSL4, MGMT, CHPF, KATNAL1, CCN5, CAMK2G, ADAMTS6, TOMM34, DECR2, H1-2, ADCY6, TES, LRRC73,
KDM5B, MAPRE3, PAMR1, MAGED2, HS6ST2, GALNT2, HDAC4, ACAD8, TMED4, KCNK2, NOTCH3, PEX5L, MXRA8, SDCCAG8, USP8, RAB18, FHIP1B, PGLS, JMJD8, ADAMTS5, ZDHHC12, KLHDC8B, INPP1, IFNGR2, CPT1C,
SLIT2, SMAD3, CTXN1, BPHL, KLHL13, SMAD6, NPNT, RFESD, AMER2, PCSK6, SLC7A3, TMEM39A, SULF1, UBA5, TMEM106C, CD55, TBC1D9B, LAMB1, SRPX, FLNC, SYTL2, CERCAM, PDE4B, CHST14, STOX2,
PODXL2, FKBP14, TM2D2, SYTL4, PAPPA, RGS21, HEG1, TPRG1L, TSPAN3, IRAG1, DCXR, EFNA3, SPRTN, SPECC1L, PIK3R3, TIMP2, GOLGA7, GOLIM4, PLA2G6, PCMTD1, ISCA2, DNAJC1, SMPDL3A, BRINP3, MYH10,
TYSND1, TMEM167B, FAM131A, MAP1A, SLC38A1, TSPYL1, PTPRZ1, FARP1, PLCD1, PRELP, TSPAN5, SLC2A8, SPEG, GPR85, PJA2, DAD1, UGGT2, AP5Z1, GABBR1, CSNK1D, SDR42E1, SOX9, FAM228B, DSTYK, SEC62,
KRT20, YIPF4, DISP1, AKAP7, SERPINF1, GSTK1, CCNG2, PPCDC, GJC2, EXOC4, PFN2, ATPSCKMT, GGTA1, CCND2, CX3CL1, TDRKH, OSCAR, ZMYM6, HSPG2, ZFAND1, MAPKAP1, NCK2, MPPE1, CTTN, PIGG,
TRIM68, CHD6, SDHC, FBXW9, GATA2, CHRD, RFX5, MSI1, WDR19, PBXIP1, CACFD1, OCIAD2, SHROOM1, PGAP2, YIPF3, IDUA, HCRTR2, ANKRD44, ARHGEF28, NEK9, FSTL1, NPAS4, PTPN9, ARMCX2, TIAM1,
BLCAP, DMRTA2, SLC1A4, RAB36, SGCD, CDH3, MAEA, APLP1, SNAP47, SHISA4, AGGF1, SIRT5, SUSD6, BFAR, PER1, GLO1, SLC50A1, HOXA11, TMEM98, FBN2, TRAPPC2, ARHGAP20, L3HYPDH, FBXL20, NABP1,
AMN1, NLRX1, FZD1, PIGC, FOSB, NACAD, CHMP1B, C18orf32, IGF2BP1, C6orf120, CSTPP1, ZNF354C, FAM234A, PIGS, CD276, SCN2A, TMEM259, MYOM1, IGLON5, TRAPPC9, PKP2, NYNRIN, PRKAR1B, THBS1, ANO3,
ZNF462, NPR2, ECM1, HMG20A, TMC6, HM13, OTUD5, COL11A1, GRB10, HPS1, FZD7, GNG7, SEC22B, GPR180, ARF4, HHAT, WDR11, GOSR2, CALCA, MICU2, GOLGB1, GABARAPL2, DPYSL3, ADCY5, SPMIP8,
SPATA6, DMPK, EDA2R, GPAT3, PRRX2, AGA, COG4, PDK2, DBN1, SERINC3, INSYN1, NID1, PHTF1, SYNPO, IGDCC4, G6PC3, LZTFL1, CNN3, KLHL26, FICD, ADCY2, ARSJ, EXOC3, EGR1, PLA2G4A,
SLC12A5, CACNG7

Decreased expression (934):
AACS, AARS1, ABCB1, ABCB6, ABCF2, ABLIM3, ABR, ACACA, ACLY, ACSL3, ACSL5, ACTC1, ACTL6A, ADAMTS2, ADCY9, ADGRG3, ADIPOR2, AEBP1, AGFG2, AHCY, AIM2, AIMP2, AJAP1, AK6, AKAP8,
ALG13, ALS2, ALYREF, AMZ1, ANGPT2, ANGPT4, ANGPTL2, ANK2, ANKHD1, ANKRD13B, ANKRD33B, ANLN, ANP32B, ANP32E, ANXA4, APEX1, APEX2, APLN, APOE, ARAP3, ARHGAP11A, ARHGAP19, ARHGAP22, ARHGAP27, ARHGDIA,
ARHGDIB, ARHGEF26, ARRB2, ASB5, ASF1B, ASPM, ASRGL1, ASS1, ASXL2, ATAD2, ATAD5, ATP1A1, ATP5PB, ATP6V0D2, ATP6V1B2, ATP8B1, AUNIP, AURKA, AURKB, AXL, B2M, B4GALT5, BACE2, BAZ1A, BAZ1B,
BCCIP, BHLHE40, BHLHE41, BIRC5, BLM, BRCA1, BRIP1, BTBD17, BUB1, BUB1B, BZW2, C1orf21, C1QA, C1QBP, C5AR1, CAB39L, CACNA1D, CACYBP, CAD, CADM1, CADM3, CADM4, CAMK1D, CAMKK2, CAPG,
CBFB, CCDC22, CCDC82, CCM2L, CCNA2, CCNB1, CCNB2, CCNF, CCT6A, CD200R1, CD300LB, CD48, CD52, CDC20, CDC25A, CDC25B, CDC25C, CDC45, CDC5L, CDC6, CDC7, CDCA2, CDCA3, CDCA8, CDH19,
CDH4, CDH5, CDK1, CDK14, CDK2, CDKN3, CDT1, CDV3, CELSR1, CENPA, CENPE, CENPF, CENPH, CENPI, CENPN, CENPQ, CENPW, CEP128, CEP43, CEP55, CEP57, CERK, CGNL1, CHAF1A, CHAF1B,
CHD4, CHEK1, CHML, CHRNA1, CHST11, CHTF18, CIAO2A, CILP, CIP2A, CISD2, CIT, CKAP2L, CKS1B, CLCN6, CLDN5, CLEC4D, CLEC4E, CLEC5A, CLN5, CLSPN, CLUH, CMKLR1, CNOT9, COA7, COL15A1,
COL18A1, COL23A1, COL6A3, CORO1C, CPSF2, CPSF6, CR1L, CRABP1, CREG1, CRY1, CTBP2, CTDP1, CTSA, CTSB, CTSC, CTSK, CTSS, CXCR4, CXXC1, CYB5B, CYBB, CYP4B1, CYP51A1, CYSLTR2, CYTH4,
CYYR1, DAZAP2, DBF4, DDI2, DDX20, DDX21, DDX23, DDX27, DDX39A, DDX46, DEK, DEPDC1, DES, DHCR24, DHCR7, DHFR, DHX32, DHX37, DHX9, DIAPH3, DIS3, DKC1, DLGAP2, DLGAP5, DNASE2,
DNMT1, DOCK2, DOCK4, DPP7, DSN1, DTL, DTNB, DTX4, DUSP2, DUSP7, E2F8, EBP, ECD, ECT2, EEIG2, EEPD1, EFTUD2, EGFL7, EGFL8, EIF3A, EIF3B, EIF4EBP2, EIF4G1, ELOVL6, ENC1,
EPC2, EPHB1, EPOP, ERAP1, ERCC6L, ERG28, ERMP1, ESCO2, ESPL1, ESR1, EVI2A, EVI2B, EXO1, EXOSC8, FABP4, FABP5, FADS1, FADS2, FADS3, FADS6, FAM110A, FAM111A, FANCA, FANCB, FANCD2,
FASN, FCMR, FDFT1, FDPS, FEN1, FIGNL1, FKBP4, FLCN, FLVCR1, FMNL3, FNIP2, FOXM1, FRMD4A, FRMD4B, FRRS1, FTSJ3, FURIN, G6PD, GABPB2, GALC, GALM, GALNT6, GAS2L3, GAS7, GBA1,
GCAT, GDF15, GDNF, GEMIN5, GET3, GFRA3, GJA1, GLA, GLMP, GOLM1, GOT2, GPATCH4, GPD1L, GPNMB, GRIK3, GRK2, GRK3, GRN, GSR, GTF2H1, GTF3C2, GXYLT1, H2AX, H2AZ1, HAT1,
HAUS6, HCFC1, HCN1, HDGF, HEATR1, HEATR3, HELLS, HHEX, HIRIP3, HJV, HK1, HK3, HMGA1, HMGCR, HMGCS1, HMGN5, HMMR, HMOX1, HNRNPAB, HNRNPD, HNRNPF, HNRNPH1, HNRNPK, HNRNPU, HPGD,
HROB, HSD11B1, HSD17B12, HSPA9, HSPD1, HVCN1, HYLS1, ICOSLG, IDI1, IFRD2, IL10RA, IL16, IL17RA, IL1RAP, IL2RG, IL6R, IL7R, ILF2, ILRUN, IMMT, INCENP, INPP4B, INSIG1, IQGAP2, IQGAP3,
IRF2BPL, ITGAX, ITGB2, ITPK1, ITPR3, IVNS1ABP, JAM2, JCAD, JPT2, KAT14, KAT2A, KBTBD11, KCNA1, KCNAB2, KCNC1, KCNH4, KCNN4, KDR, KIAA0930, KIF11, KIF14, KIF15, KIF18B, KIF20A, KIF20B,
KIF22, KIF23, KIF2C, KIF4A, KIT, KLHL21, KLHL34, KLHL40, KLK9, KMT5A, KNL1, KNSTRN, KNTC1, KPNA2, KPNB1, L1CAM, LAMTOR3, LAPTM5, LARP1, LARP7, LAT2, LAYN, LBR, LCN2, LCP1,
LDLR, LETM1, LGALS3, LIG1, LIN9, LIPG, LMNB1, LMO2, LMOD2, LONRF3, LPCAT1, LRP3, LRP8, LRRC25, LSM3, LSM5, LSS, LUC7L, LUC7L3, LVRN, LY9, LYSET, LYZL4, MAD2L1, MALL,
MAP2K3, MAPK6, MAST2, MASTL, MAZ, MBP, MCC, MCM10, MCM2, MCM3, MCM4, MCM5, MCM6, MCM7, MCOLN3, MELK, MERTK, MFGE8, MFSD1, MFSD11, MICU1, MID1IP1, MIS12, MIS18BP1, MKI67,
MMP8, MMRN1, MMRN2, MNS1, MPHOSPH9, MREG, MRPL46, MRPL47, MRPS22, MRPS6, MSH6, MSMO1, MTHFD1, MTHFD1L, MXD3, MYBBP1A, MYBL2, MYBPC1, MYCT1, MYH3, MYH4, MYH8, MYL4, MYMK, MYO16,
MYO19, MYO1F, MYO5A, MYOD1, MYOG, MYOM3, MYPN, N4BP3, NAA16, NAA50, NAGPA, NAMPT, NAP1L1, NASP, NAV2, NCAPD2, NCAPD3, NCAPG, NCAPG2, NCAPH, NCBP1, NCEH1, NCF1, NCF2, NCF4,
NCOA3, NDC1, NDC80, NDRG1, NDST1, NEDD4L, NEK2, NEURL1B, NFATC1, NFATC2IP, NFYC, NGFR, NHSL3, NIN, NKAIN1, NLN, NLRC5, NMT1, NMT2, NOA1, NOC2L, NOC4L, NOL6, NOLC1, NOP14,
NOP56, NOP58, NOP9, NOTCH1, NPC1, NPM1, NR3C1, NRCAM, NRP2, NSD2, NSDHL, NSMCE2, NSMCE4A, NSUN2, NSUN5, NTM, NTN1, NUCLEOLIN, NUF2, NUP205, NUP50, NUP85, NUSAP1, ODC1, OLFM1,
OLFML3, OPA3, OTULINL, P2RX7, P2RY12, PA2G4, PALS2, PANK1, PARP1, PARP14, PARPBP, PATL1, PAXIP1, PBDC1, PBK, PCBP2, PCGF6, PCLAF, PCNA, PCNT, PCSK9, PCYT1A, PCYT2, PDGFRB, PDP2,
PDPN, PDSS1, PECAM1, PFAS, PGF, PGP, PHB1, PHF10, PHF19, PI4K2A, PIANP, PIK3CG, PIM1, PIMREG, PIP4K2B, PIWIL2, PKP4, PLEK, PLEKHM1, PLIN2, PLK1, PLK4, PLP1, PLXNB3, PLXND1,
PMF1, POC1B, PODNL1, POLD2, POLE, POLE2, POLQ, POLR1A, POLR1B, POR, POU2F1, PPAT, PPFIBP2, PPIH, PPL, PPM1G, PPM1H, PRC1, PRELID3A, PREX1, PREX2, PRIM1, PRIM2, PRPF3, PRPF38A,
PRPF4, PSAP, PSAT1, PSMA1, PSMD12, PTAFR, PTBP1, PTGFRN, PTPA, PTPRC, QPCT, RAB31, RAB35, RAB3IL1, RAC2, RACGAP1, RAD21, RAD51, RAD51AP1, RAD54L, RAD54L2, RANBP1, RANGAP1, RASA3, RASIP1,
RBBP6, RBBP8, RBL1, RBM19, RBM3, RDH11, RECQL4, RELN, RENBP, RFC1, RFC5, RGL1, RGS1, RIF1, RNF157, RNH1, RNPEP, RNPS1, ROBO4, RPA1, RPA2, RPF1, RPL7L1, RPRD1B, RRM1,
RRM2, RUFY1, RUNX3, SACK1D, SAE1, SAPCD2, SC5D, SCARB1, SCLY, SDAD1, SELENOH, SEMA6D, SEPHS2, SEPTIN10, SERINC5, SETDB1, SETDB2, SEZ6L, SGF29, SGO1, SGO2, SH2D3C, SH2D5, SH3BP2, SHCBP1,
SHFL, SHMT2, SINHCAF, SIRPA, SKA1, SKA3, SLAMF8, SLBP, SLC16A1, SLC16A10, SLC18A1, SLC22A23, SLC25A10, SLC25A37, SLC25A44, SLC25A5, SLC27A1, SLC2A6, SLC31A1, SLC35C1, SLC35E3, SLC35G1, SLC38A7, SLC43A2, SLC45A3,
SLC4A2, SLC61A1, SLC6A6, SLC6A8, SLC71A1, SLC7A11, SLK, SLTM, SMAD1, SMC1A, SMC2, SMC3, SMC4, SMCR8, SMG7, SMOC2, SMPX, SMU1, SMURF1, SMYD3, SNRNP200, SNRPA1, SNU13, SNX8, SORD,
SOX17, SPAG5, SPARCL1, SPATA13, SPC25, SPDL1, SPNS1, SQLE, SRPK1, SRRT, SRSF1, SS18, SSRP1, ST13, STAB1, STAC2, STARD4, STARD7, STC2, STEAP3, STIL, STIP1, STK4, STX3, SUPT16H,
SUV39H1, SUV39H2, SV2B, SYNCRIP, SYNE2, SYNJ2, TACC3, TAF6L, TAL1, TARDBP, TATDN2, TBC1D30, TBC1D4, TBL2, TBL3, TCEAL7, TCERG1, TCOF1, TEDC1, TENT4A, TENT5A, TENT5C, TEX10, TEX2, TEX30,
TFAP2B, TFAP4, TFDP1, TFRC, TGFB1, TGFBR1, THBS2, TICRR, TIMM8A, TK1, TLCD3A, TLN2, TLNRD1, TMCC3, TMEM120B, TMEM158, TMEM192, TMEM204, TMEM97, TMOD2, TMPO, TMX1, TNFRSF1B, TNN, TNNI1,
TNRC18, TNXB, TOB2, TOLLIP, TONSL, TOP2A, TOPBP1, TOPORS, TPBG, TPX2, TRABD2B, TRARG1, TRIM47, TRIM55, TRIP13, TROAP, TSPAN14, TTC7A, TTK, TTLL4, TUBA1B, TUBB4B, TXNRD1, TYROBP, UAP1L1,
UBA2, UBASH3B, UBE2C, UBE2M, UBE2T, UBN1, UBQLN4, UBR7, UCHL5, UHRF1, UMPS, URB1, URB2, UROC1, USP1, UTP14A, UTP15, UTP18, UTP4, UVRAG, VAC14, VAT1L, VAV1, VMA12, VPS13C,
VPS26A, VPS33A, VPS35L, VRK1, WASHC2C, WDFY4, WDHD1, WDR3, WDR5, WDR55, WDR62, WDR76, WDR81, WEE1, WNT7A, XDH, XIRP1, XIRP2, XTBD1, XYLT1, YBX1, YWHAH, ZC3HAV1, ZDHHC16, ZEB2,
ZFYVE26, ZHX3, ZIC1, ZMYND19, ZNF207, ZNF367, ZNF536, ZRANB3, ZXDC

Study: GSE179880
Link: https://rummageo.com/term-search?q=GSE179880
